GSE233647 4 V 0 DOCETAXEL HUMAN
Homo sapiens, Enrichr library RummaGEO DrugPerturbations 2025

Study: GSE233647
Set type: genes differentially expressed after treatment with a drug or compound
Resource: https://rummageo.com/

Up-regulated or higher (724):
KDM5D, NKX2-4, FUBP1, CAVIN1, BAZ1A, CRTC2, PCDHB6, RPS4Y1, ECHDC3, NCOA7, CUTC, DNMBP, SACK1G, RBM18, LMO3, BTN2A1, LBX2, KPNA4, NGRN, FOXE1, CCNK, HECW2, TEP1, ITGB5, TAF7,
AADAC, SDR42E1, ANKRD42, PCDHB5, PPP4R3A, ENPEP, ODR4, DMRTA2, NUDT4, BCL2L13, ZNF24, RAB21, RPRD1A, SFTPA2, CD2AP, CHD7, ZNF585B, THEM5, YWHAG, ZNF546, PRPF4, EAPP, RYR1, PNMA1, ABHD17A,
BRIX1, ABL2, ESYT3, KRABD1, SESN3, ASL, PPP1R14A, AREG, ZNF207, ZNF582, TRAF4, TTF1, H2BC15, TKTL1, VPS35L, ARMCX4, OPTN, RASEF, ASB7, SLC3A2, RC3H1, AKIRIN2, HMGCS1, GOSR1, FAM24B,
SGMS2, MED17, RHBDD3, SRGAP2B, CELF2, RUMY3, FOXL2, GTPBP4, H2AC6, TMEM215, STAT5A, SNAPC4, BRMS1L, CLN8, ARHGAP5, NOL6, LHFPL3, ID2, MRPL15, ZFP69B, MEF2D, PIP5K1A, ZFP28, EREG, NKAPD1,
KBTBD2, PPP1R1C, TFR2, NSUN2, CFAP73, DPH7, AOC2, SRD5A1, GALNT1, CTSL, SCFD1, CSGALNACT2, CFLAR, SECISBP2L, SNW1, CSRNP2, TBK1, AARS1, ENOPH1, EIF5, HOXD9, RBM7, IL12RB2, TUBB6, VMP1,
ARHGEF26, DENND5A, GATA2, PRDM13, ZIC4, PALM2AKAP2, BIRC2, YY1AP1, DDIT4L, TRMT1L, PMS2, ZNF850, MAGEB2, NAP1L5, ARHGAP4, NIT1, AATF, STRN3, MARK3, CASP10, GRK3, MBD1, CHCHD7, ZSWIM6, NUP42,
PELO, SREK1IP1, FAM76B, SUPT5H, ARID4B, H2AC19, SLC12A8, APBB1IP, NOCT, GNAQ, B3GNT5, PBX3, ZNF222, PRSS23, PRKCQ, TARS1, VPS37A, EGR1, PPP2R3C, ZNG1E, CLTA, PTBP2, HELQ, UTY, HEXA,
QNG1, PTGR1, H2BC5, HDIP1, ZNF567, MCU, DPY19L1, ATP1B3, RNF6, JTB, SOX17, MTRR, ZBTB35, CSNK2A2, ZNF568, PTEN, STAT3, H2BC12, H4C15, SPPL2A, TNFRSF10D, CCDC184, SLC6A17, ARMCX1, NSMAF,
CA13, WDR20, ZNF569, PCDHGA5, CARD16, MT1A, NSRP1, SLFN12, NKX2-1, GGNBP2, ATP6V0A1, ARRDC3, AMFR, ZNF790, ZMAT1, ZNF560, ZNF718, G2E3, LATS2, POLR3C, ZFR, BDNF, MITF, CTNNA1, BCL11B,
TMEM68, CSKMT, CSTB, ZNF655, MAFK, FKBP11, HOXB8, FRS2, RASSF3, TRA2A, WDR53, CRACR2A, ATOSB, PDGFA, HKDC1, YY1, HYCC2, CCDC82, TNFAIP2, BRD2, RGS20, TUFT1, LYN, TPGS2, CDPF1,
IL36R, ARPC5L, VIM, EVC2, RPL17-C18orf32, ITGA5, CABYR, ZSCAN30, HNF1B, RPSA2, SMIM15, SGTB, H2BC18, PRKAA1, METTL16, H3-7, ZFP36, ARF6, MCPH1, ZNF283, IGFBPL1, PLAG1, LETM2, POFUT2, TOR1AIP1,
ZNF75A, ENTR1, GSTM1, CEMIP2, ZNF404, TMLHE, ZNF583, SLC17A8, EID3, NFKBIA, ZNF470, HSPA13, THEM4, SESN2, DKK3, RCOR1, HFE, SRP54, FAM120AOS, TSLP, AKR1B1, ZSCAN18, RPL37, TAOK3, CRKL,
GCNT3, ZFP69, PIGS, NMT2, DNAJC21, TSPAN14, POPDC1, RAB38, PGAP4, ACAA2, KLB, FAM177A1, RIMS2, KITLG, MAP7D3, RIOK3, UBAP1, BARHL2, TDRD5, H2BC11, PELI1, PRKAB2, CEBPD, STOM, BTG3,
PROS1, RCHY1, IKBIP, H2BC21, EED, SCAF4, MATCAP2, NUDT19, RASAL2, ZC3H15, BASP1, RBBP8, RO60, CTSK, NUDT4B, ZNF300, UTP14A, NRAS, ZFP42, AIMP1, PSTPIP2, ZBTB38, NAAA, NEMF, DNAJA4,
PCF11, STK31, MAP10, NT5E, ZNF229, SLCO2B1, DMTF1, TRMT44, PCDHA3, PTPN12, ERI1, CEP164, ATP10A, AKR1E2, GOLGA6A, MBIP, ZNF268, SHC1, MAPK6, ZP3, MARCHF4, VCPKMT, TREH, EHD2, LYPLA1,
ZNF140, TRAF1, ZNF354C, AKAP10, DNAJB4, TP53, TMF1, AEN, FAM53C, NIPAL2, ANGPTL4, ARHGEF2, ALKBH8, TAF4B, TRA2B, CEBPG, TMEM42, RNF183, BATF2, ENO3, ZFAND5, RRAD, GLS2, TJP2, CALHM1,
PGAP1, LIMA1, ZNF875, SLC25A21, RAB7A, PRAF2, LY6K, LDAH, ZNF502, CRK, NEDD4, ELP2, AKAP17A, STAT5B, DAZAP2, AP1M2, TOR1B, TNFAIP1, NUP54, DHX34, MAPRE2, PLPP2, PEX26, ZFY, OSGIN1,
KRTAP2-3, PRPF18, TMEM267, INA, ABCC2, WDR73, CCDC169-SOHLH2, MYNN, TMSB4Y, H1-10, BNC1, ERRFI1, ZNF883, DAPK1, SOWAHC, FBXO17, PAFAH1B3, BMAL1, BTBD10, SDCBP, STK24, RABGGTB, KCNK3, NQO1, ZNF226,
PICALM, FOSB, MMP1, ZNF397, VIPAS39, ZNF311, ZBTB41, FOS, NEFM, ZFP82, RSPRY1, RB1CC1, DSG2, EIF1AY, RBCK1, ANKRD1, LTA, GOLPH3, SFR1, HES7, FNDC7, TIPARP, LIN9, GTPBP2, RNF168,
PMAIP1, TOR4A, COQ8B, SLC39A6, GADD45B, TCEA1, H3C7, DHX58, RUSC2, NTN4, DNAJC25, RMP24, NRIP3, TFE3, MIER2, SLC4A4, TEX15, TOX4, ALX1, PCDHA6, NKIRAS2, NKX2-8, NCEH1, ZNF470-DT, KCTD9,
CXADR, CYP24A1, KAT2A, PSMA6, WSB1, IL6ST, DDIT3, ELOF1, HEYL, ENTPD7, NKX2-5, FOXJ1, SPSB4, ZNF302, THBD, BRDT, ZNF232, APBB2, DNAJB12, PLEKHS1, UGDH, TAPBPL, YAP1, ARMCX2, NUDT17,
OSMR, USP9Y, RAB5C, KCND1, MAP2K3, MCL1, ZNF84, HBEGF, GPX3, MYO3A, POU4F1, EIF4A2, DYRK1A, PARP6, NFE2L2, CCDC169, ZNF512, TRAPPC8, ZNF793, CAPN12, CDC73, HENMT1, SLC12A4, MAFG, DEPDC7,
B4GALT6, NEK7, CAVIN3, SWAP70, TOR1AIP2, DCLRE1A, NR4A3, MAPK8, LIG4, KYNU, CCDC144A, AGBL2, ADAMTSL4, XPR1, ZNF146, CWC25, DNAJB14, CYP1A1, GPX7, ZIC1, BEST3, B3GALNT2, LY6G6C, UPF3B, SV2A,
SF3A2, ZKSCAN7, BMERB1, LIAT1, C1GALT1C1L, INTS12, KLHL28, RNF41, ZRANB1, PYGL, MT1E, C5orf22, CHMP1B, EXO5, ZNF382, SOS2, CLDN1, TERF2IP, HNRNPH3, DQX1, ARL6IP5, KDM6B, SLC6A3, SLC7A11, SNX6,
PDE4D, POLGARF, ETV5, HOXB7, WHAMM, KIN, AVIL, MEX3C, ZSCAN12, ZNF410, ITPKC, RAB31, H2BC4, ZNF285, SMNDC1, JOSD1, TRPC1, PCDHGC3, RP9, SWI5, SEMA3C, RSKR, DSC3, LMCD1, GOLGA6C,
TXNRD2, TMOD3, ZNF607, MOGAT2, SERPINB9, IRS2, CCDC17, CFAP251, SPATA31H1, ZNF280A, EDIL3, RAB2A, RASGEF1A, HAPSTR1, HSD17B11, TET2, UPP1, CHRNB1, ATP6V1H, ZCCHC8, PPP1R15A, HIC2, DHX38, NGF, TSPYL2,
SEC23A, CDKN2A, NR0B1, UCHL1, USP44, TAF13, PNN, GCLC, KLF6, SUPT6H, DUSP12, CPM, CCNB1IP1, ZMIZ2, RNF212, RSRC2, CFL2, XAGE1A, LAMTOR3, MED15, RIMOC1, SERINC1, CNBP, NMD3, HRNR,
MRPS30, UBE2D3, FAM131A, CNOT7, FBRS, H1-2, CT83, ZNF544, KCNQ5, TLR6, GALC, MAP1LC3B, GRIK5, POU6F1, RPL9, AP4S1, DNAAF2, DDX39B, ANXA1, SERPINI1, DDX3Y, ZYG11A, PPY, TAF1D, GARS1,
SLC25A37, RNF138, SLTM, DUSP5, TRNP1, PROSER2, RBM24, MEIOC, ITSN1, MLLT3, NPRL3, TRAPPC6B, COCH, NUMBL, ZBED11, FYTTD1, CDK17, HIKESHI, GPBP1, DDX43, PRORP, OSBPL9, TIMM17A, CSNK1A1

Down-regulated or lower (1858):
IMMT, KPNA2, CTNNBL1, NMNAT2, EPB41, PAICS, WNT7A, FAR2, VCF2, GPC2, SYNGR1, RFXAP, LAMB1, RPN2, UNC5A, PTPRN2, AZIN1, SLC25A23, SLITRK2, AFAP1, CYB5A, KIFC2, CCN3, CLDN4, INPPL1,
PANK4, COPS6, CTTNBP2, HDAC11, ARMC10, SH3RF3, CCNI, TARS2, RBM23, SYTL1, HAS2, CLSTN1, MIMS2, RASA4, LMTK1, DLG5, CPNE3, C1D, TNPO2, FAM81A, MAST3, SACM1L, NOTCH2NLR, FUCA1, AGMAT,
SLC4A3, ST14, VSTM4, LRRC45, RGS14, MAL2, RSAD1, HS3ST3A1, RBM47, MSH6, PALM3, SRPK2, KRT81, CARD10, PARG, ROBO4, TEDC2, MAP3K21, HSPG2, ECHDC1, RASSF4, SYCP2, HEPHL1, INHBB, RBBP9,
ENTPD2, KCNA4, LRP5, DMD, IRX2, CISD1, LPL, SGCD, NAMPT, SLC12A5, RASSF3, CALB2, ADARB2, ZNF469, EXOC7, COG5, PRKAR2B, PALLD, NTSR1, ATP1A4, BEND4, KDM1B, HSPA1B, AGAP5, NLGN4X,
MAGED4, DCK, SORT1, CABLES2, VASH1, CC2D1A, MMP23B, KCNJ12, CIART, MCM6, WDR89, RPE65, TBX3, DTX3L, IQSEC1, FAM43A, EPHX2, CPQ, MIPEP, EDEM1, JAKMIP1, NAP1L3, OPN3, MBTPS2, PDLIM4,
PWWP3B, MCAM, TOX4, KMT5C, ACSL1, TSNARE1, ARV1, TSEN34, TTC13, PRR12, SLC45A4, B4GAT1, RNF43, PRKAR2A, RAD9A, MANF, POLD1, MAML3, TRPC4AP, TYK2, VPS16, BHLHE40, SRR, TMEM25, PABPC5,
ANO9, PDE10A, P4HTM, MATN2, VPS39, NPY, PEX2, DUSP3, EIF1AX, GRAMD4, SUDS3, ENGASE, MMP9, KCNK1, DHTKD1, STK35, GINS4, FBF1, JPH1, CACNA2D2, RFLNA, PRKD3, LIMD2, TRHDE, SNPH,
SNCA, CR2, P4HA1, TNS3, ARK2C, DEF6, KRTAP4-16, COPS3, PELI3, SDCCAG8, NAA50, NDUFA10, DPP4, LRATD1, PRICKLE1, SHANK3, PLXNA2, NCAPH, SIAE, PLEKHA6, SACK1D, RALY, IQCJ, TOX2, RASSF2,
RNF182, APPL2, SMOX, XRN2, GABRA5, DENND6A, ARSD, PTP4A3, SCN5A, POLR2B, SORBS1, RTL5, ADGRF1, ACADS, ZSWIM7, CDA, PPIP5K1, NAT10, ACSS2, MLPH, GLRB, D2HGDH, HOOK2, MCAT, MCM7,
VGLL4, LRFN1, MTBP, SDHAF3, AGA, GPR156, CDK11B, C3orf70, TC2N, SECTM1, IFI30, AMDHD2, IFT57, ACO1, CTNND2, BCR, TINAGL1, KHDRBS3, SLC6A8, TMEM74, CAV1, LRRC47, CNRIP1, TMEM9, PCOLCE,
PLPPR2, FGF13, SCARA3, LGI2, PTPRS, CERS4, GIGYF1, KIF21B, PLTP, GPR39, CBX2, BMAL2, ABHD10, CBFA2T2, ORC5, OSBP2, HS6ST2, NACC1, KLK6, ANK1, E2F1, CCNY, GLB1L2, DNA2, PLD6,
ORAI2, UBE2QL1, RGS4, SYT9, FSTL1, SPATC1L, EBF4, SETBP1, HSD17B7, MEIS3, HSH2D, NPTXR, DPP3, ERCC6L, SCARA5, APLN, TM7SF3, RNF157, SAMHD1, FZD4, CFAP91, TSPAN15, PROC, DGKE, GNG7,
SND1, ERGIC2, ACOT7, CRY2, CACNA2D3, EYA1, AMIGO1, TCP1, TFAP4, PPARG, BHLHE41, PLAT, HLF, CHST2, KLHL20, NKX2-2, CDK14, SIM2, TBATA, FANCD2, THNSL2, KLC3, ARNT2, PFKL, ADNP,
SALL3, WDTC1, ZDHHC3, ZMIZ1, CMBL, DISC1, LPCAT2, PBX1, DCLK2, CTPS2, NRP2, APOBEC3G, RTKN2, IDH2, LPAR2, GNPDA1, TMEM92, DLX1, SMOC1, STARD7, CBX8, ADAM19, EHF, SHROOM2, IFT22,
NUDT11, TFAP2C, FZD1, C1QTNF1, HDAC1, KIAA1549, DPF3, SLITRK4, WNT5A, CDON, RASA3, GJA1, PABPC4L, PDK3, GNG2, TSEN2, TTYH3, OLFM2, OR2W3, ARRB1, SPATA13, NPEPL1, CLCN7, ZNF618, STXBP6,
CLPB, APOBEC3C, SLTM, CTDSPL, MSL3B, PER2, SLC25A13, PDCD4, NADK, PLPP6, SOX7, TNFRSF19, GGA2, SLC45A3, ANO8, OR8G3, IL17RB, IGSF1, LTBP3, SYPL1, PPID, MAN2B1, POGK, SLC38A12, PYDC1,
FZR1, LMTK3, LNPK, CNIH3, GTF3A, EIF5A2, RIN1, HAGHL, FERMT1, NPTX2, SREBF1, MBOAT7, INAFM2, PNPO, LRIG1, FAM217B, IL20RA, OLFML2A, MAPK9, VCL, NPAS2, NCOR2, AGTR1, PPP1R14C, FGFRL1,
AK4, WNK2, FZD8, NFS1, LAMA4, LOXL4, TUB, MAOA, TMEM200A, PRKX, ANKRD22, RARB, POLR3B, PLPP4, WDR6, MED25, EN1, NME5, EIF4EBP2, EXD2, ZNF704, TMEM178B, SRP68, NRCAM, RBM6,
STAU2, COL6A1, PTX3, TEF, BMP7, TOM1L2, ABCD1, ARF3, TECPR1, ZCCHC24, MARCKSL1, WWC1, ZNF605, SRC, CORO7-PAM16, ATP6V0A4, ACSS1, CYTH3, CHMP2A, HUNK, BLOC1S3, CSE1L, EIF2D, PRAC1, CTSH,
MPRIP, IL33, CDH22, TBXAS1, GABRB3, PNPLA4, PEX10, PRG2, MAPK12, ACAP3, TNNT1, ALDH18A1, FLT1, PPP6R1, UBE2O, TNFAIP8, PPM1F, POLA1, TBC1D24, MAP2K6, RAB27B, SGPL1, EXTL3, BTBD3, SCRIB,
FGFR1OP2, LPIN3, SHISA3, RASL10B, CXCL1, LHX6, SMARCA2, PCDH17, DLX4, NPHP4, ABI3BP, BICC1, FZD2, DUSP9, INTS11, ADGRA2, PHKA2, NUB1, EVA1A, GALNT3, IFIT5, EYA4, SHH, NINL, SSPN,
ESRP1, ACKR3, YWHAB, ACSF2, ACAA1, STAP2, UQCC1, CDK18, LMF2, PRPF6, TIMP3, INHBA, MYRF, CCDC47, EFNB1, PRKCH, COL6A3, CEMIP, RPS6KA2, SNTB1, RBP4, DUSP4, DNAJC9, OXTR, NUDT10,
CHDH, RRBP1, SRMS, GPR161, LARGE1, PER3, RNF144A, MAPRE1, LRCH2, ATP9A, PTK2B, AUTS2, NELL2, TWIST1, ADAMTS3, PCSK9, AADAT, RAB10, NYNRIN, PPFIBP1, LAMP3, TSPYL5, WIPI1, CPNE1, SEC14L1,
RASAL1, NUCB1, PLA2G12A, FAM149A, UNK, RPUSD3, KCNH2, SMARCA4, FDXR, PCDH18, LAMTOR4, FAM117B, HDAC8, LOXL2, PRIMA1, KRT75, VEGFC, NANOS2, DCAF7, PTCD3, MAPK11, STK38L, TUSC1, GNAL, TBC1D16,
DENND2A, FITM2, KCNG1, TMEM192, GALNT15, TCAIM, SEMA3B, RHPN1, MAP9, MAPK13, PPOX, PHF8, SMURF1, APOL6, MBNL2, WDR72, RAP1GAP, ENO2, ZBTB18, VSTM2L, TMEM94, TBX1, MPP3, EXOC1, HPGD,
EPHA3, ADGRL1, DSN1, SIDT1, POU2F2, P4HA2, KRTAP5-10, RAB8A, SAMD12, POFUT1, FRMD3, MACROH2A2, SLC35E2B, BTN3A3, DNAJC22, PLCH1, ZHX3, GALNT9, PSEN1, WSCD1, SH3TC2, TEX261, TOP1MT, OPLAH, COL1A1,
ELAVL2, ZNF365, ARHGAP8, TCF7L1, ARHGDIB, SIGIRR, TGFBR3, KRT6B, NETO1, HMX1, ITGBL1, C1orf116, KANK2, DPYSL4, PRELID3B, TNFRSF14, E2F7, ZFHX4, NOTCH1, PRB3, LDHA, GM2A, LYPD1, ADCY1, ZNF248,
BAHCC1, SIRPB1, SNORC, ARMH4, EPB41L1, LDOC1, OSBPL5, ABTB3, NPEPPS, ITPKB, SNX25, LRP11, PTPRA, SOX9, TMEM230, NVL, TRAPPC9, KCNAB2, PTK7, ACOD1, MKX, FYN, CLTRN, SH2D3A, GPRC5B,
CENPVL3, SACK1F, SYNJ2, EDA, ABHD14B, TEX2, MCM3, EPB41L3, TRIB2, ONECUT3, AKAP5, CHTF18, ZC4H2, KCNMA1, ANO1, FBXO44, SNX33, PHKA1, PEDS1, NEURL1B, ACACB, LDLR, RFX8, PPP1R16A, PLEKHA2,
SP8, ACADL, C6orf118, ABCB8, MOB3C, DEPTOR, TRIB1, SKA2, LGALS3BP, UNC13A, MCF2L, HPS3, PRAC2, TMEM97, SHANK2, MEX3A, FBXL16, TRIM9, SLC2A4RG, NECTIN3, MCOLN2, MRPL35, PXK, PTN, DCAF4,
COL8A1, SLC43A1, CENPB, FAM78B, PLOD3, CUX1, KHSRP, GPRC5C, NDRG3, SPEG, FOXRED2, FGFBP1, ACTR5, GRB10, EPHB4, RAB36, LAD1, PDZD4, ELMO2, DOC2B, SLIT2, SHFL, CALR, TGM2, CANT1,
ZMYM3, CRY1, ZNF521, CLCN4, POLR2J, PGM5, FBLIM1, PYGB, FYB1, PEG10, LPAR1, CDH15, GMPPB, KHK, TTI1, IGSF8, DNAJB1, SERPINB7, SPTLC3, TNNC1, SEPTIN5, HS3ST3B1, NEGR1, GABRQ, RPRM,
ZNF385D, ABCB7, KCNIP3, ST3GAL1, PCNA, BRINP2, LMNB2, SHISA2, PRPF31, GJB6, SMARCA1, COL26A1, GABRG3, PNPLA6, EPHB2, MARCKS, IGFBP4, OR8G5, ATPAF2, CYFIP2, HAS3, UBE2Z, GMDS, PIK3C2B, TSPAN18,
NOX5, CDHR3, FUT8, BCAR3, GALM, SEPTIN3, ITPRID2, SQLE, NAT14, CNIH2, HIVEP3, TGFBR2, HID1, STMN3, GPM6B, RAB6A, SH3GL2, TSPOAP1, RNASET2, HCAR1, CDK5, NRP1, E2F8, ARHGEF4, S100A9,
GLYAT, FOXP1, PRKCA, MORC4, KLK5, PLCG1, UTP18, PMEPA1, LMF1, DPH1, KCTD8, OBSL1, DNMT1, IRS1, RBBP5, ANGPT1, CASKIN2, SAMTOR, DNAAF11, TCEA3, CTNNB1, CDH19, SMAD1, CABP7, TERF1,
RBM43, EPAS1, DNAJC11, FAM149B1, CSPG4, CRMP1, ALPL, TNFRSF6B, CLIP2, C1orf174, OGDH, PAX2, KCNA1, ARL4C, LDHD, RIMS1, FCHO1, ANPEP, VGLL3, ADAM11, MYZAP, DNAAF3, RAB40B, KCNIP1, IL17RD,
TGIF2, CDS2, HILPDA, CRISPLD1, MADD, GSTM2, IGF2, SREBF2, ACBD3, SHISA8, PTGR3, CFAP97, TENM2, SEZ6L2, MAT2A, MACROD1, REEP6, CNKSR2, PDHA1, SLCO5A1, PLPPR4, PSMC2, ATP7B, GLIPR1, PGBD5,
HEBP2, PTPRU, SLCO3A1, TRIP6, SGCB, PYGO1, ADGRB3, RINT1, BCAS3, XYLT1, CKMT1B, CLDN11, BMP4, MEOX1, POT1, STK32B, CLMP, EXT1, CHRAC1, BET1, MYH14, CIAO1, ADIRF, WNT9A, FOXA2,
ZNF3, ICOSLG, GRHL2, ATXN7L1, KCNJ8, MSMO1, CELSR2, B4GALT5, MTDH, SLITRK5, GPC6, LRRC14, ONECUT2, MRPS33, SUOX, SERPINB4, AK5, IL7R, ZNF260, THNSL1, PEX3, SLC33A2, RDH10, POLR3A, PDGFRA,
HIP1, RDH13, FBLN1, SLC35F3, QKI, ADAM8, TRERF1, UBE2C, PPARA, RNASE12, CDH2, MEGF6, ASAP3, RNF128, STRADB, CXCL6, TOP6BL, WWC3, CCND2, POLD3, TNFRSF25, GNAZ, RIPK4, DCAF12L2, HSPA4,
FOXL1, KEAP1, SYT14, HSD17B4, MAGED2, TRAPPC6A, DDR1, DRG2, TCF7, ERFE, GALNT6, MFAP3L, CBLN1, DHRS3, ADGRB1, ANKRD30A, ZWINT, NLRC5, GRPR, ANKLE1, NDST2, NFIX, ACSL3, KAZN, ZNF395,
SEC24C, MAP3K4, NTF3, GID4, HEBP1, ALDH1A3, DUSP7, NCOA5, AGFG2, GATD1, ZBED4, MMRN1, SFT2D2, TMEM168, GPC4, SEMA7A, NRXN2, GAP43, GALNT10, TRIM2, HMGA2, ACO2, ATF5, SKI, RAB3D,
SSU72, CYP51A1, SEMA6B, PHLDA3, TOX3, RAI2, ERCC6, ATG7, CACNA1H, FADS2, PDK4, CD24, STUM, PLXNB2, ACSM3, PDE5A, JAG1, CCDC9B, EME1, MAVS, GLYATL2, SPTSSB, ZDHHC24, THEM6, HYKK,
TBL1X, HMGN5, LARS2, TM9SF4, WT1, PKMYT1, PRNP, ICMT, MLEC, EEF2K, PPP1R3G, EFNB3, CELSR1, RTN1, MPC1, AGPAT4, SOX2, ZSWIM8, KIF26A, SULF2, NMU, WRAP73, FTSJ3, MRPS16, DENND2B,
XPO7, PRXL2B, KAT6B, SH2B2, RAD23A, SMN2, TGFB1I1, SLC16A9, SYK, MOB3A, HOXB9, GAL3ST4, NSF, PNKD, HOXC4, MRPL48, ITGB8, KCNB1, HNF4G, KRABD3, SHISAL1, DHCR24, KCNS3, TNS4, C3orf18,
ATAD3A, BEX2, LSM14B, SCGB1D1, SLC20A1, C2CD2, GAA, KALRN, CHAMP1, FOXQ1, TMTC1, SOD2, OAS3, CKAP4, INTS13, TUBB4A, DGAT2, TFAP2A, ADGRL2, EIF4E3, UNC13D, DHPS, SNN, ARID5B, HOXB3,
HOXD13, IL7, BCL11B, SAR1A, ADO, SYNPO, SESTD1, CENPU, ACP7, TMEM52, ERCC2, TRAPPC11, CPOX, PDGFD, ZNF804A, VIPR1, PLAU, MAN1A1, SLC1A4, B3GNT3, SYS1, GAMT, BHLHA15, AKR1B10, TCN1,
RAP2A, IGSF9, MMP1, FIS1, MOSPD3, ARHGAP39, F2R, CEP41, RRAGD, MPP2, PTPRD, ARHGEF7, BEND5, PREX1, KIF3B, LRRC8E, HSDL2, SLC38A3, TELO2, CHRDL1, PLEKHG5, GPR153, DNER, GJB2, ZNF703,
SERPINB3, CERK, MAP4K4, DSTN, YWHAZ, WFS1, IGFBP5, STEAP4, SLC35F1, SIPA1L1, ZBTB46, LZTFL1, TFB1M, KLHL14, CCBE1, FOXF2, AP2A1, SLC39A11, RPS24, AP5S1, GSDMD, MYB, ERGIC1, CORO2A, LYRM1,
DLX3, IFI16, HOXA13, NEURL1, PM20D1, MIB2, SMARCD3, TNNI1, GBE1, SLC27A1, DIRAS1, BRME1, DAB2, B3GNT7, STX10, ESM1, TONSL, ELOVL5, SLC4A11, LINGO1, FST, ARHGEF16, DLGAP4, P3H3, VPS28,
CUEDC1, C1orf226, OGDHL, PPFIA3, SLC22A31, DYRK3, VANGL2, EML1, PRKAG2, OAS2, WIPF3, HOXA9, LDLRAP1, AMPH, PHACTR3, RUNX2, ACOXL, ZNF83, NGEF, ARL8B, REEP1, HSPB1, DYSF, DOCK6, B4GALNT4,
TRIQK, PFKFB2, ETNK2, ESPN, AP4M1, RIMS4, JAM3, GPR162, GTPBP3, TMC6, PLCL2, CLASP1, NFYA, SERINC5, RTN4RL1, ENTPD6, PSME1, NFASC, CDYL2, MED21, WHRN, ANXA6, TMEM47, MMD, TRIM58,
TMSB15B, BLCAP, NONO, NUP43, LOXL1, TNFRSF11A, ERICH5, GNB1, TRAPPC5, ARFGAP3, RETSAT, DEGS1, LYPD6, IKBKE, INAVA, POLM, TBC1D9B, LRP3, HTRA3, UBE2V1, ARMC9, CHD3, SSTR5, AFF2, ZIC2,
OCA2, DAGLA, PLA2G7, PRPS2, SOX21, SPOCK1, SLC5A3, CD302, CA12, PGPEP1, IFT52, QARS1, COG2, GFRA1, ETFB, PCBD1, SERTAD4, TMEM145, RNF150, PDXDC1, PTDSS1, LONP1, CA5B, LRWD1, DSCC1,
PPIF, MTMR4, CMTM7, SRGN, INSIG1, RNF207, CRTC1, CD33, WNT3A, EPGN, ST13, ERBB3, PID1, CCDC71L, PPM1M, SSH3, ACE, SYTL2, PNLIPRP3, TMTC4, TCF19, SH3PXD2A, SSBP4, CDC42BPG, PTGES,
CHRFAM7A, TM9SF2, TTPAL, BBS1, DAG1, SPTBN2, PDPN, FHL2, CCDC69, RFTN1, ZBTB8B, DCAF16, TRAM1, SLC16A2, DISP2, TUBB, MMACHC, ST3GAL6, ZNHIT1, IFITM3, ELFN2, NADSYN1, ZNF428, PUS7, BUB1B-PAK6,
AGRN, SELENON, ANXA7, DNAH2, CDK5RAP1, TSR2, TOMM34, OSR1, PIGU, TRPS1, TMEM43, KIF3C, NR2F1, CSRP2, CTNNBIP1, SNX9, BEX4, ZSCAN25, KLHL23, CREM, RAB3A, TBKBP1, NOL4L, TMX4, GPRASP2,
KLHL42, IL17D, FN1, SAMD9, PIGC, TENM3, SLC44A2, CDH11, TMEM250, NT5DC2, PDE1C, PRKD1, SAMD5, HMGN2, RECQL4, ITGB4, PPME1, ZNF385B, MYO18A, UPF3A, IL17RC, ISL1, PLEKHA7, PRKCZ, RPTOR,
KIF1A, LXN, MSI2, MXRA8, TBC1D17, ADORA2B, MOB3B, FBXO32, CYB561, IDH1, NREP, WNK3, BCL2, SIMC1, ASB9, LTBP1, CDK1, CRNKL1, TTYH2, MRPS26, MOV10, VWA1, TTC38, MRI1, SLC16A14,
TAC4, PXDN, FBLN5, MYADM, SLC27A5, WDFY1, PSD4, PINK1, CDK5RAP3, FAAP20, ATXN10, EYA2, IL13RA2, METTL13, FASN, SPINT1, PLXNB1, TES, STAC, CUL2, CREG2, COQ8A, MAML2, ALG12, PARN,
ALDH9A1, SLC7A2, DFFB, PTPN1, GNL3L, TSPAN2, TGFB2, TTC7B, STIMATE, NCAM1, ARPC1A, OSGEPL1, CPSF1, ATP1A3, SLC12A7, SIX2, PARP9, GSK3B, LSM8, MGAT5B, KIAA0040, SYTL3, SLC12A9, EMP1, SLC25A12,
AIF1L, SOX4, EVI5L, AARD, MPND, CORIN, PGM1, NR1D2, FCGRT, SEMA6D, DCTD, AGR2, CPVL, LRRC4B, TRPM4, PRRC1, GFPT2, FAM133A, DTX4, PAQR5, NUP62, IL1B, ZNF536, RAMP1, ADGRG1,
TAF6, GYG2, SLC1A3, GLRX, SBF1, LPCAT4, NXPH2, KRTAP11-1, CPAMD8, ARHGAP24, NIPSNAP1, ABLIM3, CA9, C5orf46, TNFRSF18, SLC35E1, RCN3, GPR37, GINS2, CKMT1A, NCK2, DPYSL5, SLC39A4, SOX12, NAPEPLD,
ADAMTS1, FARP1, NOG, GPR87, PRRG4, LINGO2, GSTM4, ADGRB2, SLITRK6, DCBLD1, COL13A1, CHEK2, PDGFRL, CPA4, CILP2, CRABP1, PCDH20, KIZ, RTN4RL2, APEH, TRIR, CD44, EBF3, ALDH7A1, CRELD2,
PPIL2, CNTNAP2, SOD3, AP1S1, PODXL, TFAM, CD40, RAD18, SUCO, GDPD5, CNPY4, GLB1L3, DZIP1, LACTB2, ZFPM2, GNAO1, RBL1, PIK3R2, TPRG1L, TNPO3, ANXA11, SLC25A10, APBA2, SLC29A1, NTNG2,
ACP6, COL9A2, TCF7L2, SLC49A4, METRN, DDX27, AKAP1, CCNL2, RIN2, ARAP3, DSEL, ZNF251, CMPK2, GTF3C1, COL27A1, H3-3B, CHCHD1, G0S2, MSL3, RTL6, TSHZ1, CUL9, ALDH5A1, AP1S3, NOP56,
SYN2, PAAF1, INSR, GPD1L, CALB1, XYLB, UHRF1, TMEM63C, CNTN1, GABRA3, PDAP1, CADM3, CA8, SNX12, TNFRSF21, PRDX5, HOXB13, MVB12B, FN3K, PCYOX1, VAT1L, RBM25, MYO9B, SLC35H1, ADCY9,
DHX35, PNKP, LRATD2, NSFL1C, MOSMO, ETV1, RNF123, SRPX, SYT7, PDZRN3, VPS50, ERGIC3, FKBP1A, CEP104, EN2, DKK1, PRDM16, DECR1, CENPL, RASSF8, GUCY1B1, IFNLR1, PLOD1, STAU1, SCARF2,
SLC25A42, CAMKV, DARS2, ANO10, PDGFC, POLR2J3, DPYSL2, IVD, CPZ, EPHB6, DGAT1, SERPINB5, PITPNC1, NRXN3, MRPS25, TRIM56, VPS26A, CALM1, ARHGAP6, KCNU1, EPHA1, C14orf39, TMEM254, HHIP, CYRIB,
EPN3, ULBP3, ILF3, SEMA3A, HSPH1, ADD3, GINS1, LZTS3, GLI3, SSBP3, KDM2B, CAMKK1, VEPH1, ZFTRAF1, ECD, IRF2BPL, SSBP2, CFH, PRDX2, CPSF4, ESRRG, RAB15, EMP2, SLC2A10, COX18,
EHMT2, CBR4, COL22A1, MAP7, GSTA4, EPHA6, MAP3K6, FAM107B, CXCL16, SARDH, PLXNB3, TTC22, L1CAM, PSEN2, LMX1B, SEPTIN6, WDR48, C1orf198, SLC8B1, ASF1B, RERG, ARHGAP31, SCD, C4orf46, SP6,
MPP7, ARPP21, INCENP, KCNQ2, PRAME, PKIB, AREG, USP54, ACTN1, TOMM70, COL6A2, C1orf159, ZNF496, METAP1, NES, INSYN2B, NPRL2, RAC2, PRRC2C, UBTF, WASHC2A, PARP1, PTGFR, FHIP1A, FGD1,
KCNH8, PRKCSH, RAB11FIP4, NALF2, AP3M1, ACY1, CSTF2T, IFT54, PCMTD2, SIRPA, CNPPD1, KCTD12, SMAP2, SLC29A2, PITPNM3, PKP1, CHMP2B, PPP3CB, CRTAP, VASH2, TMEM255B, EPHB1, KIF12, TLR2, PKIA,
PDHB, BAIAP3, ACOX1, ASAH2B, SERAC1, CCDC6, NIPSNAP2, SPRY1, EHD3, GXYLT2, PALM, GUCY1A1, POLA2, B3GAT1, RIMS3, FAM110B, EDNRA, RIPK2, ALOX5, ZNF853, PERP, PMPCB, CAMK2G, AFF3, PPP6R2,
USP48, SERPINE1, PITRM1, FABP4, HMGXB4, NIPAL4, KAT14, DLX5
